# CPC015 A549 24H-mycophenolate mofetil-10.0

Organism: Homo sapiens
Source: Enrichr library LINCS L1000 Chem Pert
Set type: genes differentially expressed after treatment with a drug or compound
Resource: https://clue.io/

Up-regulated or higher (59):
- AAGAB (alpha and gamma adaptin binding protein)
- ABCB6 (ATP binding cassette subfamily B member 6 (LAN blood group))
- ACSBG1 (acyl-CoA synthetase bubblegum family member 1)
- ADRA2A (adrenoceptor alpha 2A)
- AGER (advanced glycosylation end-product specific receptor)
- AHR (aryl hydrocarbon receptor)
- ALOX5AP (arachidonate 5-lipoxygenase activating protein)
- AP2S1 (adaptor related protein complex 2 subunit sigma 1)
- APBB2 (amyloid beta precursor protein binding family B member 2)
- APOE (apolipoprotein E)
- ARHGAP25 (Rho GTPase activating protein 25)
- ASB4 (ankyrin repeat and SOCS box containing 4)
- ATF5 (activating transcription factor 5)
- ATP6V1F (ATPase H+ transporting V1 subunit F)
- B4GALT1 (beta-1,4-galactosyltransferase 1)
- CACNB2 (calcium voltage-gated channel auxiliary subunit beta 2)
- CACYBP (calcyclin binding protein)
- CASP10 (caspase 10)
- CASP6 (caspase 6)
- CD40 (CD40 molecule)
- CRBN (cereblon)
- CREBBP (CREB binding lysine acetyltransferase)
- CREBZF (CREB/ATF bZIP transcription factor)
- CRY2 (cryptochrome circadian regulator 2)
- CSNK2A1 (casein kinase 2 alpha 1)
- CSTF2 (cleavage stimulation factor subunit 2)
- CUL5 (cullin 5)
- CYP1A2 (cytochrome P450 family 1 subfamily A member 2)
- DDB2 (damage specific DNA binding protein 2)
- DDIT4 (DNA damage inducible transcript 4)
- DGCR6L (DiGeorge syndrome critical region gene 6 like)
- FAM163A (family with sequence similarity 163 member A)
- FAM53B (family with sequence similarity 53 member B)
- FERMT2 (FERM domain containing kindlin 2)
- FLT1 (fms related receptor tyrosine kinase 1)
- FXN (frataxin)
- GDF10 (growth differentiation factor 10)
- GHR (growth hormone receptor)
- GNL3L (G protein nucleolar 3 like)
- GZMK (granzyme K)
- HADHA (hydroxyacyl-CoA dehydrogenase trifunctional multienzyme complex subunit alpha)
- HERC5 (HECT and RLD domain containing E3 ubiquitin protein ligase 5)
- HK1 (hexokinase 1)
- HLTF (helicase like transcription factor)
- HRH3 (histamine receptor H3)
- HSPA13 (heat shock protein family A (Hsp70) member 13)
- HTR3A (5-hydroxytryptamine receptor 3A)
- KCNK7 (potassium two pore domain channel subfamily K member 7)
- KIF17 (kinesin family member 17)
- NPRL3 (NPR3 like, GATOR1 complex subunit)
- NR1H2 (nuclear receptor subfamily 1 group H member 2)
- NRF1 (nuclear respiratory factor 1)
- NRSN2 (neurensin 2)
- NRTN (neurturin)
- NSUN5 (NOP2/Sun RNA methyltransferase 5)
- RASGRF1 (Ras protein specific guanine nucleotide releasing factor 1)
- SHTN1 (shootin 1)
- STXBP1 (syntaxin binding protein 1)
- UBQLN2 (ubiquilin 2)

Down-regulated or lower (76):
PVALB, SLC30A10, SLC22A1, ZNHIT6, HUWE1, PCLAF, VEGFA, SIKE1, DNTTIP2, TNFRSF21, NR2E3, ZWINT, TRAM2, NPEPL1, ZSCAN5A, ZNF787, RAMP2, PSMB1, SRC, RREB1, TNIP1, RNASEH2A, LILRB3, NALF2, PVR,
CHRNA4, STX1A, SERPINB13, PLP1, PODXL, P4HA2, SOX11, SPINK2, ZNHIT2, REEP4, AAK1, PRX, SSTR3, EPS8L2, THAP11, PLXNA1, LOX, SLC29A1, ZSWIM1, LRP10, JUN, ODR4, CTTN, ZXDB, ADGRA2,
PLSCR2, RPL18, PKLR, RPA1, HNRNPA3, ZWILCH, SLC38A6, ALDH9A1, BTN2A2, CYP51A1, CALR, ZNF783, BAD, PNLIPRP2, ATP2C1, SNAPC3, PLXDC1, ZNHIT3, RFX5, ZXDC, GRK6, SMC4, TCF3, DAXX, EIF4B,
ZNF79
